CPC017 A549 6H-m-3m3fbs-10.0
Homo sapiens, Enrichr library LINCS L1000 Chem Pert

Set type: genes differentially expressed after treatment with a drug or compound
Resource: https://clue.io/

Up-regulated or higher (84):
AAGAB ABI2 ADGRE5 AGL AKAP13 ANAPC5 ARHGAP11A ASPN BMP3 BRD3OS CCDC86 CD164 CDK10 CEND1 CFAP68 CLIP1 CNOT6 COL10A1 COPS7B COPS8 CPD CRIPT DBI DNMT1 DUSP6
EAF2 ETS1 FBXO9 GABPB1 GAPDH GINS3 GZMK HMOX1 HSPB3 HTR5A HUS1 IDH3B IFT122 IFT81 IGHMBP2 ING1 JUN KDELR2 KNG1 KRT31 LFNG LMO4 MARS1 NBR1 NOX4
NPEPL1 NPRL3 NR3C1 NRXN2 P2RY2 PHKA1 PKLR POU4F2 PPFIBP2 PPIA PPP1R14B PRDM5 PRKD3 PRPF18 PSMB5 PTMA PWP1 RASGRP2 RBKS REEP4 RPA1 RREB1 SFRP1 SOS2 SYNRG
TBC1D1 TGFB2 TNFRSF25 TOX4 UBR7 WNT7A WSB2 YRDC ZNF10

Down-regulated or lower (60):
- EHMT1 (euchromatic histone lysine methyltransferase 1)
- FPGS (folylpolyglutamate synthase)
- ESRRA (estrogen related receptor alpha)
- CTNND1 (catenin delta 1)
- CDK19 (cyclin dependent kinase 19)
- BAHD1 (bromo adjacent homology domain containing 1)
- HADHA (hydroxyacyl-CoA dehydrogenase trifunctional multienzyme complex subunit alpha)
- CCL5 (C-C motif chemokine ligand 5)
- C6orf62 (chromosome 6 open reading frame 62)
- EXOC3 (exocyst complex component 3)
- AOAH (acyloxyacyl hydrolase)
- FGFR2 (fibroblast growth factor receptor 2)
- GDI2 (GDP dissociation inhibitor 2)
- AKT3 (AKT serine/threonine kinase 3)
- ANKRD36BP2 (ankyrin repeat domain 36B pseudogene 2)
- HES1 (hes family bHLH transcription factor 1)
- CCNF (cyclin F)
- ACTB (actin beta)
- ADPRH (ADP-ribosylarginine hydrolase)
- GTF3C2 (general transcription factor IIIC subunit 2)
- CLDN7 (claudin 7)
- HTR3A (5-hydroxytryptamine receptor 3A)
- GRIN2C (glutamate ionotropic receptor NMDA type subunit 2C)
- MBNL1 (muscleblind like splicing regulator 1)
- AP3S2 (adaptor related protein complex 3 subunit sigma 2)
- ATP6V0E1 (ATPase H+ transporting V0 subunit e1)
- DLG3 (discs large MAGUK scaffold protein 3)
- CD207 (CD207 molecule)
- BABAM2 (BRISC and BRCA1 A complex member 2)
- CCNB1 (cyclin B1)
- ESRP2 (epithelial splicing regulatory protein 2)
- ASGR2 (asialoglycoprotein receptor 2)
- CRIM1 (cysteine rich transmembrane BMP regulator 1)
- DLGAP4 (DLG associated protein 4)
- HEATR1 (HEAT repeat containing 1)
- AP1S1 (adaptor related protein complex 1 subunit sigma 1)
- CHI3L1 (chitinase 3 like 1)
- DKK3 (dickkopf Wnt signaling pathway inhibitor 3)
- CCL18 (C-C motif chemokine ligand 18)
- AKR1C1 (aldo-keto reductase family 1 member C1)
- CEP135 (centrosomal protein 135)
- COL8A1 (collagen type VIII alpha 1 chain)
- RNH1 (ribonuclease/angiogenin inhibitor 1)
- FMO2 (flavin containing dimethylaniline monoxygenase 2)
- CACNA1C (calcium voltage-gated channel subunit alpha1 C)
- CCR3 (C-C motif chemokine receptor 3)
- ADAMTS2 (ADAM metallopeptidase with thrombospondin type 1 motif 2)
- BNC2 (basonuclin zinc finger protein 2)
- CLP1 (cleavage factor polyribonucleotide kinase subunit 1)
- RETREG2 (reticulophagy regulator family member 2)
- APOC4 (apolipoprotein C4)
- BRF1 (BRF1 general transcription factor IIIB subunit)
- RRN3 (RNA polymerase I transcription factor RRN3)
- GTF2H4 (general transcription factor IIH subunit 4)
- DNAH17 (dynein axonemal heavy chain 17)
- ADGRB3 (adhesion G protein-coupled receptor B3)
- CWH43 (cell wall biogenesis 43 C-terminal homolog)
- CASP10 (caspase 10)
- DIAPH2-AS1 (DIAPH2 antisense RNA 1)
- ASS1 (argininosuccinate synthase 1)
